Organism: Homo sapiens
Source: Harmonizome dataset LINCS L1000 CMAP Signatures of Differentially Expressed Genes for Small Molecules
Set type: small molecule perturbation
Association: gene-small molecule associations by differential expression of gene following small molecule perturbation
Measurement: gene expression by L1000 assay

Increased expression (11):
SCD, CD36, LDLR, SNX11, MSMO1, IDI1, HMGCR, ME1, FADS1, INSIG1, EIF1AY

Decreased expression (14):
- CHI3L1 (chitinase 3 like 1)
- CHN1 (chimerin 1)
- CXCL10 (C-X-C motif chemokine ligand 10)
- DLK1 (delta like non-canonical Notch ligand 1)
- IDO1 (indoleamine 2,3-dioxygenase 1)
- MMP12 (matrix metallopeptidase 12)
- PDE4B (phosphodiesterase 4B)
- PLA2G2A (phospholipase A2 group IIA)
- RGS2 (regulator of G protein signaling 2)
- S100A8 (S100 calcium binding protein A8)
- S100A9 (S100 calcium binding protein A9)
- SULF1 (sulfatase 1)
- TRD (T cell receptor delta locus)
- VEGFA (vascular endothelial growth factor A)

Gene list: BRD-K87510569_-666_HT29_6.0_h_10.0_um
